Organism: Homo sapiens
Source: Enrichr library Proteomics Drug Atlas 2023
Set type: proteins whose abundance changes after treatment with a compound
Resource: https://www.nature.com/articles/s41587-022-01539-0

Up-regulated or higher (145):
- ADAM19 (ADAM metallopeptidase domain 19)
- ADAR (adenosine deaminase RNA specific)
- ADGRF1 (adhesion G protein-coupled receptor F1)
- ADIPOR1 (adiponectin receptor 1)
- ANAPC16 (anaphase promoting complex subunit 16)
- ARHGEF19 (Rho guanine nucleotide exchange factor 19)
- ARL14EPL (ARF like GTPase 14 effector protein like)
- ARL16 (ARF like GTPase 16)
- ASB8 (ankyrin repeat and SOCS box containing 8)
- B3GALNT1 (beta-1,3-N-acetylgalactosaminyltransferase 1 (Globoside blood group))
- BCL2L12 (BCL2 like 12)
- C7 (complement C7)
- CCDC14 (coiled-coil domain containing 14)
- CCDC43 (coiled-coil domain containing 43)
- CCNG1 (cyclin G1)
- CDC37L1 (cell division cycle 37 like 1, HSP90 cochaperone)
- CDC7 (cell division cycle 7)
- CES2 (carboxylesterase 2)
- CFAP54 (cilia and flagella associated protein 54)
- CIPC (CLOCK interacting pacemaker)
- CLTA (clathrin light chain A)
- COA4 (cytochrome c oxidase assembly factor 4 homolog)
- COL11A1 (collagen type XI alpha 1 chain)
- COMMD3 (COMM domain containing 3)
- COMMD9 (COMM domain containing 9)
- COQ4 (coenzyme Q4)
- CPA4 (carboxypeptidase A4)
- CREBZF (CREB/ATF bZIP transcription factor)
- CREG1 (cellular repressor of E1A stimulated genes 1)
- CSNK1A1L (casein kinase 1 alpha 1 like)
- CSTF2 (cleavage stimulation factor subunit 2)
- CYP24A1 (cytochrome P450 family 24 subfamily A member 1)
- DEPDC7 (DEP domain containing 7)
- DHRS3 (dehydrogenase/reductase 3)
- DIAPH2 (diaphanous related formin 2)
- DIXDC1 (DIX domain containing 1)
- DMD (dystrophin)
- DNAH6 (dynein axonemal heavy chain 6)
- DOHH (deoxyhypusine hydroxylase)
- DSTYK (dual serine/threonine and tyrosine protein kinase)
- E2F2 (E2F transcription factor 2)
- EEF2KMT (eukaryotic elongation factor 2 lysine methyltransferase)
- ENC1 (ectodermal-neural cortex 1)
- EPB41L1 (erythrocyte membrane protein band 4.1 like 1)
- EPHX4 (epoxide hydrolase 4)
- ERVK3-1 (endogenous retrovirus group K3 member 1)
- EVA1C (eva-1 homolog C)
- F3 (coagulation factor III, tissue factor)
- FAM110A (family with sequence similarity 110 member A)
- FAM193B (family with sequence similarity 193 member B)
- FAM89A (family with sequence similarity 89 member A)
- FBXO31 (F-box protein 31)
- FGF2 (fibroblast growth factor 2)
- FYN (FYN proto-oncogene, Src family tyrosine kinase)
- GALNT18 (polypeptide N-acetylgalactosaminyltransferase 18)
- GATA6 (GATA binding protein 6)
- GCSH (glycine cleavage system protein H)
- GEMIN2 (gem nuclear organelle associated protein 2)
- GEMIN7 (gem nuclear organelle associated protein 7)
- GID8 (GID complex subunit 8 homolog)
- GNB5 (G protein subunit beta 5)
- GPN3 (GPN-loop GTPase 3)
- HAS3 (hyaluronan synthase 3)
- HEMK2 (HemK methyltransferase 2, ETF1 glutamine and histone H4 lysine)
- HGH1 (HGH1 cochaperone)
- HMCN1 (hemicentin 1)
- HMGCR (3-hydroxy-3-methylglutaryl-CoA reductase)
- HOXA9 (homeobox A9)
- HSCB (HscB mitochondrial iron-sulfur cluster cochaperone)
- HYKK (hydroxylysine kinase)
- ICOSLG (inducible T cell costimulator ligand)
- ID1 (inhibitor of DNA binding 1)
- IFIH1 (interferon induced with helicase C domain 1)
- IGFBP6 (insulin like growth factor binding protein 6)
- ISCA2 (iron-sulfur cluster assembly 2)
- JPH1 (junctophilin 1)
- KLF4 (KLF transcription factor 4)
- KLK6 (kallikrein related peptidase 6)
- LOXL2 (lysyl oxidase like 2)
- LRFN1 (leucine rich repeat and fibronectin type III domain containing 1)
- LSM3 (LSM3 homolog, U6 small nuclear RNA and mRNA degradation associated)
- LTBP3 (latent transforming growth factor beta binding protein 3)
- MARCHF7 (membrane associated ring-CH-type finger 7)
- MFAP3L (microfibril associated protein 3 like)
- MLH3 (mutL homolog 3)
- MRPL20 (mitochondrial ribosomal protein L20)
- N4BP3 (NEDD4 binding protein 3)
- NAPEPLD (N-acyl phosphatidylethanolamine phospholipase D)
- NLGN2 (neuroligin 2)
- NRIP1 (nuclear receptor interacting protein 1)
- PAQR7 (progestin and adipoQ receptor family member 7)
- PCSK5 (proprotein convertase subtilisin/kexin type 5)
- PHLPP2 (PH domain and leucine rich repeat protein phosphatase 2)
- PHPT1 (phosphohistidine phosphatase 1)
- PHYKPL (5-phosphohydroxy-L-lysine phospho-lyase)
- PIGX (phosphatidylinositol glycan anchor biosynthesis class X)
- PIK3C2B (phosphatidylinositol-4-phosphate 3-kinase catalytic subunit type 2 beta)
- PKM (pyruvate kinase M1/2)
- PLEKHF1 (pleckstrin homology and FYVE domain containing 1)
- PLXNB1 (plexin B1)
- PMS1 (PMS1 homolog 1, mismatch repair system component)
- PPFIA3 (PPFI scaffold protein A3)
- PPP1R26 (protein phosphatase 1 regulatory subunit 26)
- PRR5 (proline rich 5)
- RAD51D (RAD51 paralog D)
- RARG (retinoic acid receptor gamma)
- RASSF3 (Ras association domain family member 3)
- RTN4RL2 (reticulon 4 receptor like 2)
- S100A14 (S100 calcium binding protein A14)
- SCAND1 (SCAN domain containing 1)
- SGMS1 (sphingomyelin synthase 1)
- SLC6A8 (solute carrier family 6 member 8)
- SOCS7 (suppressor of cytokine signaling 7)
- SON (SON DNA and RNA binding protein)
- SOX7 (SRY-box transcription factor 7)
- SPIDR (scaffold protein involved in DNA repair)
- SPOPL (speckle type BTB/POZ protein like)
- SPRTN (SprT-like N-terminal domain)
- SRD5A3 (steroid 5 alpha-reductase 3)
- TAF4B (TATA-box binding protein associated factor 4b)
- TFCP2L1 (transcription factor CP2 like 1)
- TIAM1 (TIAM Rac1 associated GEF 1)
- TIGD5 (tigger transposable element derived 5)
- TINAGL1 (tubulointerstitial nephritis antigen like 1)
- TMEM102 (transmembrane protein 102)
- TMEM39B (transmembrane protein 39B)
- TMEM98 (transmembrane protein 98)
- TOX2 (TOX high mobility group box family member 2)
- TRMT112 (tRNA methyltransferase activator subunit 11-2)
- UBE2G2 (ubiquitin conjugating enzyme E2 G2)
- UBE2L6 (ubiquitin conjugating enzyme E2 L6)
- UBL7 (ubiquitin like 7)
- UPP1 (uridine phosphorylase 1)
- VPS37C (VPS37C subunit of ESCRT-I)
- WWC2 (WW and C2 domain containing 2)
- XTBD1 (XRN2 binding domain containing 1)
- ZDHHC18 (zDHHC palmitoyltransferase 18)
- ZFPM1 (zinc finger protein, FOG family member 1)
- ZKSCAN3 (zinc finger with KRAB and SCAN domains 3)
- ZNF142 (zinc finger protein 142)
- ZNF263 (zinc finger protein 263)
- ZNF274 (zinc finger protein 274)
- ZNF296 (zinc finger protein 296)
- ZNF721 (zinc finger protein 721)
- ZNRD2 (zinc ribbon domain containing 2)

Down-regulated or lower (144):
- ABCC9 (ATP binding cassette subfamily C member 9)
- ABHD5 (abhydrolase domain containing 5, lysophosphatidic acid acyltransferase)
- ACTBL2 (actin beta like 2)
- ACTR1B (actin related protein 1B)
- ADARB1 (adenosine deaminase RNA specific B1)
- ADCK1 (aarF domain containing kinase 1)
- ADGRG1 (adhesion G protein-coupled receptor G1)
- AMACR (alpha-methylacyl-CoA racemase)
- AMPD1 (adenosine monophosphate deaminase 1)
- ANKS6 (ankyrin repeat and sterile alpha motif domain containing 6)
- APBA3 (amyloid beta precursor protein binding family A member 3)
- ATF2 (activating transcription factor 2)
- ATG4D (autophagy related 4D cysteine peptidase)
- BBS4 (Bardet-Biedl syndrome 4)
- CALU (calumenin)
- CASZ1 (castor zinc finger 1)
- CCDC102A (coiled-coil domain containing 102A)
- CD63 (CD63 molecule)
- CDC25B (cell division cycle 25B)
- CERS4 (ceramide synthase 4)
- CMC4 (C-X9-C motif containing 4)
- CRABP2 (cellular retinoic acid binding protein 2)
- CYP1A1 (cytochrome P450 family 1 subfamily A member 1)
- DEAF1 (DEAF1 transcription factor)
- DHRS2 (dehydrogenase/reductase 2)
- DLEC1 (DLEC1 cilia and flagella associated protein)
- DMTN (dematin actin binding protein)
- DOLPP1 (dolichyldiphosphatase 1)
- DUSP22 (dual specificity phosphatase 22)
- ELK4 (ETS transcription factor ELK4)
- ENO1 (enolase 1)
- ENPP5 (ectonucleotide pyrophosphatase/phosphodiesterase family member 5)
- F13A1 (coagulation factor XIII A chain)
- F8 (coagulation factor VIII)
- F8A1 (coagulation factor VIII associated 1)
- FTH1 (ferritin heavy chain 1)
- FZD1 (frizzled class receptor 1)
- FZD2 (frizzled class receptor 2)
- GFER (growth factor, augmenter of liver regeneration)
- GJC1 (gap junction protein gamma 1)
- GRAMD1A (GRAM domain containing 1A)
- GRAMD2B (GRAM domain containing 2B)
- GRHL1 (grainyhead like transcription factor 1)
- GSKIP (GSK3B interacting protein)
- GSTA1 (glutathione S-transferase alpha 1)
- HBA1 (hemoglobin subunit alpha 1)
- HECA (HECA ribonucleoprotein granule regulator)
- HEXIM2 (HEXIM P-TEFb complex subunit 2)
- HSH2D (hematopoietic SH2 domain containing)
- ICA1L (islet cell autoantigen 1 like)
- IRF2BPL (interferon regulatory factor 2 binding protein like)
- ITM2B (integral membrane protein 2B)
- JPT2 (Jupiter microtubule associated homolog 2)
- KDM5B (lysine demethylase 5B)
- KLHL24 (kelch like family member 24)
- KYAT1 (kynurenine aminotransferase 1)
- LAMC2 (laminin subunit gamma 2)
- LYSMD2 (LysM domain containing 2)
- LZTS1 (leucine zipper tumor suppressor 1)
- MAP3K11 (mitogen-activated protein kinase kinase kinase 11)
- MAPDA (N6-Methyl-AMP deaminase)
- MBNL2 (muscleblind like splicing regulator 2)
- MERTK (MER proto-oncogene, tyrosine kinase)
- METTL25 (methyltransferase like 25)
- MNT (MAX network transcriptional repressor)
- MT1E (metallothionein 1E)
- MT2A (metallothionein 2A)
- MYLK (myosin light chain kinase)
- NDEL1 (nudE neurodevelopment protein 1 like 1)
- NDFIP1 (Nedd4 family interacting protein 1)
- NDRG1 (N-myc downstream regulated 1)
- NEBL (nebulette)
- NEIL1 (nei like DNA glycosylase 1)
- NR1D2 (nuclear receptor subfamily 1 group D member 2)
- NR4A2 (nuclear receptor subfamily 4 group A member 2)
- P4HA1 (prolyl 4-hydroxylase subunit alpha 1)
- PAK5 (p21 (RAC1) activated kinase 5)
- PCLO (piccolo presynaptic cytomatrix protein)
- PEBP1 (phosphatidylethanolamine binding protein 1)
- PHC1 (polyhomeotic homolog 1)
- PLA2G15 (phospholipase A2 group XV)
- PLAUR (plasminogen activator, urokinase receptor)
- PLEKHG5 (pleckstrin homology and RhoGEF domain containing G5)
- PLIN2 (perilipin 2)
- PNKD (PNKD metallo-beta-lactamase domain containing)
- PPHLN1 (periphilin 1)
- PRKAA2 (protein kinase AMP-activated catalytic subunit alpha 2)
- PSMB10 (proteasome 20S subunit beta 10)
- PTBP1 (polypyrimidine tract binding protein 1)
- PTMS (parathymosin)
- PYGO2 (pygopus family PHD finger 2)
- RASSF8 (Ras association domain family member 8)
- RBL2 (RB transcriptional corepressor like 2)
- RBM41 (RNA binding motif protein 41)
- RCAN3 (regulator of calcineurin 3)
- REEP1 (receptor accessory protein 1)
- RGN (regucalcin)
- RNASET2 (ribonuclease T2)
- RTN2 (reticulon 2)
- SAMD8 (sterile alpha motif domain containing 8)
- SARDH (sarcosine dehydrogenase)
- SATB2 (SATB homeobox 2)
- SCD (stearoyl-CoA desaturase)
- SCLT1 (sodium channel and clathrin linker 1)
- SDHAF4 (succinate dehydrogenase complex assembly factor 4)
- SEMA4G (semaphorin 4G)
- SERPINE1 (serpin family E member 1)
- SH2B2 (SH2B adaptor protein 2)
- SLC25A23 (solute carrier family 25 member 23)
- SLC44A1 (solute carrier family 44 member 1)
- SMIM19 (small integral membrane protein 19)
- SNAPIN (SNAP associated protein)
- SNCA (synuclein alpha)
- SNRPC (small nuclear ribonucleoprotein polypeptide C)
- SNX24 (sorting nexin 24)
- SP140L (SP140 like nuclear body protein)
- SPATA13 (spermatogenesis associated 13)
- SRSF9 (serine and arginine rich splicing factor 9)
- STARD10 (StAR related lipid transfer domain containing 10)
- STK16 (serine/threonine kinase 16)
- STMN1 (stathmin 1)
- STMN2 (stathmin 2)
- STRIP2 (striatin interacting protein 2)
- SUGCT (succinyl-CoA:glutarate-CoA transferase)
- SUSD2 (sushi domain containing 2)
- TAB3 (TGF-beta activated kinase 1 (MAP3K7) binding protein 3)
- TBX3 (T-box transcription factor 3)
- TCAIM (T cell activation inhibitor, mitochondrial)
- TIGD2 (tigger transposable element derived 2)
- TIMCC (TIM double twin CX3C motif chaperone)
- TIPE1 (TNF alpha induced protein 8 like 1)
- TMEM179B (transmembrane protein 179B)
- TMEM200A (transmembrane protein 200A)
- TNFRSF10D (TNF receptor superfamily member 10d)
- TRIM8 (tripartite motif containing 8)
- UVRAG (UV radiation resistance associated)
- VHL (von Hippel-Lindau tumor suppressor)
- ZNF264 (zinc finger protein 264)
- ZNF276 (zinc finger protein 276)
- ZNF324 (zinc finger protein 324)
- ZNF445 (zinc finger protein 445)
- ZNF532 (zinc finger protein 532)
- ZNF839 (zinc finger protein 839)
- ZYX (zyxin)

Gene list: Tazarotene1
